Organism: Homo sapiens
Source: Enrichr library LINCS L1000 Chem Pert
Set type: genes differentially expressed after treatment with a drug or compound
Resource: https://clue.io/

Up-regulated or higher (29):
- ADCY1 (adenylate cyclase 1)
- AKAP13 (A-kinase anchoring protein 13)
- AMPH (amphiphysin)
- ASPN (asporin)
- ATP2C1 (ATPase secretory pathway Ca2+ transporting 1)
- BRD3OS (BRD3 opposite strand)
- C5 (complement C5)
- CD320 (CD320 molecule)
- CYLD (CYLD lysine 63 deubiquitinase)
- DUSP7 (dual specificity phosphatase 7)
- IGF1R (insulin like growth factor 1 receptor)
- IGHMBP2 (immunoglobulin mu DNA binding protein 2)
- INO80B (INO80 complex subunit B)
- ITGB5 (integrin subunit beta 5)
- KCND3 (potassium voltage-gated channel subfamily D member 3)
- LIMCH1 (LIM and calponin homology domains 1)
- LSM14A (LSM14A mRNA processing body assembly factor)
- MYCBP (MYC binding protein)
- NR0B1 (nuclear receptor subfamily 0 group B member 1)
- NR0B2 (nuclear receptor subfamily 0 group B member 2)
- OGT (O-linked N-acetylglucosamine (GlcNAc) transferase)
- PSORS1C2 (psoriasis susceptibility 1 candidate 2)
- PTPN2 (protein tyrosine phosphatase non-receptor type 2)
- RPAIN (RPA interacting protein)
- TGM1 (transglutaminase 1)
- TGM2 (transglutaminase 2)
- UBR7 (ubiquitin protein ligase E3 component n-recognin 7)
- ZNF646 (zinc finger protein 646)
- ZWILCH (zwilch kinetochore protein)

Down-regulated or lower (7):
- BBIP1 (BBSome interacting protein 1)
- CCL5 (C-C motif chemokine ligand 5)
- CUL4B (cullin 4B)
- DCAF11 (DDB1 and CUL4 associated factor 11)
- KDELR2 (KDEL endoplasmic reticulum protein retention receptor 2)
- KNOP1 (lysine rich nucleolar protein 1)
- TDP2 (tyrosyl-DNA phosphodiesterase 2)

Gene list: CPC009 PC3 6H-sb 205607-10.0
